# BRD-K03476091

Organism: Homo sapiens
Source: Harmonizome dataset LINCS L1000 CMAP Chemical Perturbation Consensus Signatures
Set type: small molecule perturbation
Association: gene-small molecule associations by differential expression of gene following small molecule perturbation
Measurement: gene expression by L1000 assay

Increased expression (234):
CLDN14, GLP1R, NDST3, FAABTP, TSLIG2, NDUFA7, NUDT2, MED18, DGCR6L, PMS2P5, ING4, GTF3A, FAM182A, RPL35, ZNF576, PARD6A, ADGRF1, LSM2, DNAJC15, MYBPC3, IBA57, RPL38, NBR2, CRYL1, CRYZL1,
TUSC2, ARHGDIG, OSGEP, GFER, VAMP5, AMOT, GPALPP1, RPL26L1, C19orf53, ZNF277, MRPL57, LIN7B, HIGD1A, KCNIP2, OSGEPL1, MIPEP, NR6A1, GUSBP3, IER3IP1, QRSL1, RWDD2A, RBX1, ZMAT3, CNPY4, ABHD11,
SLC6A11, LYL1, DYRK4, MRPL34, YPEL1, TP53TG1, KLK14, MRPS31, NUDT6, NDUFA8, ADRA2B, GET3, PLSCR1, SPEF1, PSPN, SKIC8, COMMD8, ALG5, PEX3, ALPK1, NT5C3A, KLHL1, BCAS1, H2AC25, CHST5,
HABP4, PPIC, EXOSC8, NKX2-5, MRPS11, NPIPB3, AKAP5, LAMTOR2, CYB5B, CHMP1B, ZNF430, C21orf91, PDE1B, PLGRKT, RAB32, CRADD, ZNF14, PRIM2, IL10RB, NDUFAB1, SMIM8, COMMD3, DMAC2L, ELP5, CHP1,
TMBIM4, UEVLD, SNCG, NEK3, TMEM14A, ZNF785, DGKQ, ZNF362, PAGE4, MRPS7, ITGAE, MTRF1, CASP6, RPL39, ADAM20, CFLAR, RPP14, PRR34, KIF25, HTR5A, LAIR2, PMS2P3, GBX1, ATP5PO, MRPL58,
TRMO, IFT88, ZNF562, HSPA14, SUCLA2, GINS4, SAT1, NDUFAF1, SLC50A1, PHC3, ZMAT5, H2AC18, CSRNP3, PHF7, TMEM62, PIGP, WASHC3, TMA7, ZMYM5, ZNF224, KLF5, CLN5, TSPAN31, CD28, PPP4C,
HEMK1, MED28, THAP3, MRPL44, ZNF44, MUSK, CCNH, ABO, SLC27A6, ZNF428, GATB, SULT1B1, TOX4, S100A4, CEND1, RAB4A, IL18BP, CAMLG, MRPS15, KCNJ5, TSNAXIP1, TNFSF14, TMEM50B, UCHL3, ATG12,
BOLA1, TTC12, RAB40AL, YAF2, SLC13A4, TDRD3, NCS1, TMEM160, RFXAP, MRPL13, RARRES2, PSME1, PAFAH1B3, GADD45GIP1, ETHE1, FKBP5, CRB1, FAM162A, H2AC14, TOMM22, UBA3, SLC25A20, AMZ2, DAZAP2, MAP1LC3C,
SOS1, ZNF205, MCTS1, SPTSSA, CASP2, TEX264, GATC, SMPD2, CETN2, RETREG1, METTL5, DHRS7B, AP4M1, MTA2, THOC7, HUS1, CWF19L1, RAP1B, HTR3A, CYB5R4, ISG15, SYNDIG1, SIRT5, UQCR11, OASL,
MRPL42, TSPAN6, FCRL2, RPL36, ABHD18, RBM3, NME6, MORN1, OIP5

Decreased expression (285):
NUCLEOLIN, UBE2Z, ELOA, GSE1, PABPC4, STAU1, PHLPP1, CHERP, POGK, CCNI, CYP2C19, MAPK7, PTBP1, MAP3K11, SF3A1, HNRNPA2B1, ZNF638, HDGF, ZCCHC14, CYLC1, ZNF142, OBSL1, ADD2, CYP3A43, TAS2R9,
HDLBP, TXLNA, SH2B3, BACE1, ZNF41, MAP3K4, TRIM44, HNRNPM, NUP160, U2AF2, YLPM1, LDLRAP1, SART3, KLC1, TNPO3, HNRNPU, XPO6, EIF4H, ACTN1, GSPT1, JADE1, RAB1B, REPIN1, CKAP4, TATDN2,
ARCN1, LASP1, HSP90B2P, CDC42BPB, PLAGL2, RAC1, PCBP1, UPF1, NUP62, UBAP2L, CASC3, MBTPS1, USP7, ARHGAP17, ZDHHC7, KPNA6, OTUD4, BAZ1B, MECP2, TGOLN2, APP, SPTA1, ITGB5, KCNH1, BAG6,
DHX15, SPATA6L, TMC7, COL1A1, PKM, EIF4B, MMS19, PPRC1, CHST3, LAMP1, TENT4A, STK25, TRMT5, ZBTB40, LRAT, IGF2R, TBL3, EP400, FBXO7, MYH15, TSC2, SSRP1, MIER2, HK1, P2RY13,
MTUS2, ARHGEF2, NMT1, DNMBP, ZBED4, HSP90AB1, SRRM1, GYPE, HMGN2, ABCF1, TAPBP, SLTM, APLP2, CHMP3, ACTN4, LCOR, HNRNPUL1, TRIM3, DUSP7, AMELX, PPP2R1B, MUC7, ATP1A1, MPRIP, ESYT1,
ZMIZ1, BCOR, NAA60, PRRC2C, FRAT2, MSN, WWP2, EHD1, ZNF783, PLXND1, RELA, R3HDM1, CTPS1, SNRNP200, EHMT2, ENO1, SF3B2, DALRD3, NXF1, TMEM39B, DCAF8, GLRA3, NUMA1, MTCH1, MAP1S,
SEPTIN11, AHCTF1, UTP3, USP10, LRRC75B, RANBP2, OS9, SRF, BCLAF1, KLF11, FAM168B, JAK1, MDN1, VCL, PTDSS1, KDM5B, RBPJ, YBX1, GLYR1, SMR3A, PLAA, CLSTN1, ZXDC, NAT10, CAMSAP1,
ATP13A3, PLEKHM2, DDX24, FAM168A, DMWD, YY1AP1, NOL9, KDM1A, LRP1, MBNL1, DENND5A, AREL1, ATMIN, SART1, RBM14, UBXN2B, MYH9, HTN3, EDC4, JARID2, FTSJ3, PICALM, TUBB2A, GTF3C2, BHLHE40,
LINC00588, TACC3, G6PC2, PPME1, MNT, RAF1, SSH1, SMARCD1, USP22, ZNF257, ENAH, ZNF580, EIF3B, SUPT16H, MTOR, MMP16, SERPINH1, TBC1D13, HTN1, FUS, PIP5K1C, RRP12, SLC16A2, MED13L, RNF220,
MINK1, TRIP12, RALBP1, CNKSR1, ZMIZ2, TMEM109, KLF7, SFPQ, GDI1, FAM13A, ZCCHC2, NSD2, TPR, MAPK1IP1L, ROR1, NCOR2, TMBIM6, ASB1, UBE3A, DPP3, FOXM1, ZNF302, FLOT2, PPFIA1, NUP153,
DGS2, NPHP4, IGHMBP2, PLOD2, NES, DHFRP3, SUSD6, MYO9A, FOXN1, LAMA3, PRKAA2, GCN1, GPATCH8, ACBD3, KDSR, MGAM, SRSF4, PSME3, WIZ, IMMT, AFAP1, STIM1, COL2A1, TEX261, ZNF512B,
RAB3GAP1, ZNF146, OR2B6, RGSL1, PLAUR, PRORP, EPB41L2, ANKRD55, MAP4K4, SMR3B
